Perturbed factor: PARK7 (DataSet_03_205)
Species: Homo sapiens
Database: KnockTF
Method: differential expression after knockdown or knockout of a transcription factor or cofactor; direction is not given

Most changed genes, in the source's order (500):
PARK7, ACTN2, TIMP1, MAPK6, IGFBP3, EPS8, SIX1, SAG, PAEP, CENPE, CCNA2, CDC25C, BARD1, FABP2, CDC6, KIF20A, AKAP12, CYP27B1, SYT1, CLK1, ARHGAP11A, ZAP70, DNASE1L3, GZMA, ID1,
DTL, RB1, NFIX, TCF7, DHRS2, SLC26A2, CXADR, BMP2, CCL5, FGL2, MMP13, PRIM1, MAPK15, SERPINB5, LAMA4, MAPK8, HSD17B2, MAGEA11, LOXL2, ASRGL1, QSOX1, PHLDB2, OXTR, GEM, CCND1,
APOBEC3B, CYP24A1, ENO2, AIF1, MED1, AKR1C1, DDB2, TNFAIP3, IL1RN, ADORA2B, IFNA21, GABRB3, GLIPR1, BTG3, ST3GAL1, AKR1D1, RND3, EXO1, CRIP1, DUSP4, CDH3, RNASEL, CA12, CHAF1B, COL4A1,
CEACAM5, IFIT5, MANEA, TNFAIP8, LIFR, TFF2, SOX4, MXI1, AMD1, NMB, MICAL1, LIG1, TCF4, ACTG2, MLLT3, SLC16A6, ATAD2, CBX1, CCNF, FADS1, ERO1A, RAB27A, NMI, PA2G4, LMO2,
IL1R1, PSMC3, OSR2, ACP3, KRT8, SORD, KLF4, IL6, CAV1, NUP58, SMARCA2, KRR1, ATF3, GSTA2, CFTR, ALDH2, USP14, SMAD6, UBE2E2, HSD17B3, MEIS1, ATP2B1, WDHD1, ADCYAP1, MUC20,
JUN, TFRC, PLCB4, ARG2, NAE1, AKR1C3, ST8SIA1, PTPN11, CDK6, H2AC13, CDC25B, GLI2, SRCAP, ZIC2, PSMC3IP, KRT6C, PCDH11X, PIAS2, CYP17A1, SI, SMARCC2, PIAS1, PHLDA2, OGT, KYNU,
NUDT5, TRAM2, ODC1, DDX17, GLI3, TWIST1, SLC15A2, MYLK, HOXC13, IGF1, SQSTM1, GALNT3, HSD17B7, MTDH, CYP51A1, CSN3, CYP3A4, HERC1, PDE4A, HSD17B1, DECR1, SLC12A2, HSD17B6, PDE7A, GCHFR,
CYP11A1, DPP6, PDC, GSK3B, SMAD7, BRCA1, CITED2, HMGCL, CENPQ, LRRN1, PLPP1, COL5A2, RBPJ, HSP90AA1, FKBP5, NPAT, ZSCAN26, EMP2, MRPS6, IGFBP5, COX17, TEAD4, RBBP6, PPM1K, GPR158,
LAT2, PGK1, SDK1, LPGAT1, APC, TGIF1, GLRX2, TSNAX, THBS1, PAWR, AFF3, HSD3B1, TLE1, RECQL, VAV3, MAP4K5, CALCRL, ELF3, PLAGL1, SCN1B, SENP1, PPP3CB, FAS, PPIC, POMC,
PAQR5, MRPL39, SPDL1, SMARCD3, BCHE, PDGFRA, MX2, CYP1A1, GAPDH, PIK3R1, TSC1, EAF2, DNAJB1, MCCC2, PMAIP1, HEY2, H2AC6, ENPP1, P4HA1, ERGIC2, COL7A1, OCLN, HTATIP2, TIGD1, ZNF268,
NCOA3, CTSB, LRRC31, EGFR, VEGFB, CROT, CDK8, CDR1, KDELR3, HSD17B12, NCOR1, TRPV5, TRIM36, WAS, CD59, VHL, CLGN, ZNF267, NUCB2, SART3, CCNC, FBXW2, HSPA8, RCAN1, PSPC1,
USP10, LONRF1, GSN, MAZ, MMP2, PURA, GSR, GOLIM4, PRKDC, MGMT, SUCLG1, CD302, SMAD3, MYC, KDM3A, KTN1, GSTM3, ENPP5, UBE2K, HEY1, EIF2S3, SUSD6, FLNA, ECM1, MED21,
SLC25A11, DNTTIP2, FKBPL, ADAM9, XRCC6, SYNJ1, ABI2, ACHE, HNRNPA1, RPL13A, PSMA5, RACK1, IGF2, EIF3I, RAN, FTH1, MSH3, ACAT2, SERPINI1, ACSL3, FABP3, SEC14L1, MPZL1, ERI2, SLC22A3,
KRT4, SKIL, H3C10, RPLP0, PTCH1, KCNAB3, NCOA2, SLCO1B3, HSPA5, KCNAB1, ACVR1, RAD50, YY1, SRD5A1, INPP4B, ARL4D, PTPA, BMPR1B, SOD1, ANTXR1, MAK, DSCC1, SFRP1, PPIB, TOB1,
TRIM68, BLVRA, OTUD4, ST7, APP, ICAM3, ZMIZ1, LRRC14, CYP3A7, IGFBP6, UBE3A, HMBS, KMT2A, FOS, PTPN21, WDR77, TRA2B, MOCOS, ADSS2, PEA15, PIK3CG, MKRN1, HES1, CFHR4, EXT1,
PIAS3, ARPC1B, TNK2, RNF2, PAQR7, SS18, F2RL1, GALK2, EP300, GDI2, ZBTB16, GNAI2, PGRMC1, POLR2A, ABCC4, STS, NDUFA9, TAF6, ETV1, SPHAR, CPS1, KDM5A, JUP, JADE3, RNF182,
SRD5A3, PAK1IP1, UBE2V2, DDT, EXTL3, GCLM, AGR2, GFER, NCOA1, EFNB1, PRKACB, KRT18, MAN2B1, TAGLN, JADE2, UBC, RNASE4, ATP1A1, OPRK1, FN1, UQCRC2, UXT, SVIL, CREM, CTNND1,
MNAT1, MERTK, LAMC1, CLU, H2AZ1, ARHGEF12, SAP18, PPIP5K2, THOC1, KLK3, PBX2, ZNF77, RHOA, CBX3, SLC12A1, HIVEP3, ARID5A, LOX, PSMD8, TMF1, SDHA, HSPD1, HPR, AMIGO2, ARHGDIA,
SLBP, NSD2, GAS2L1, PDHA1, MATN2, TMPRSS2, TRO, FERMT2, LRBA, TRPV6, PPP2R1B, HSD17B10, NFIL3, BAK1, LPP, SSR3, ZNF133, SNU13, PTPN9, GTF2E2, PPP1CC, DHCR24, PKN1, RPS6KA1, SDCBP,
DBI, ZNF318, SUOX, ZNF195, RNF6, FOLH1, SHBG, CTBP1, SMC6, SNX19, GOLPH3, SRA1, UBE2L3, CD69, ATP1B1, CTDSP2, SMARCA1, RRP7A, GNAQ, SLC20A2, SGTA, COMMD1, PIAS4, HLTF, PRKD1
